Gene list: AA-01-JO26_0.1uM
Species: Homo sapiens
Database: Harmonizome dataset NIBR DRUG-seq U2OS MoA Box Gene Expression Profiles
Description: Dose=0.1uM, Purine-Nucleoside Phosphorylase Inhibitors targeting PNP (Novartis, 3035609)
Link: https://pubchem.ncbi.nlm.nih.gov/compound/3035609
Set type: drug perturbation
Association: gene-drug perturbation associations by differential expression of gene following drug perturbation
Measurement: gene expression by RNA-seq

Increased expression (3):
- RPS11 (ribosomal protein S11)
- EIF6 (eukaryotic translation initiation factor 6)
- SCAND1 (SCAN domain containing 1)

Decreased expression (4):
RIOK1, CBR1, VPS13C, GPR176
